Organism: Rattus norvegicus
Source: Enrichr library DrugMatrix
Set type: genes differentially expressed in rat or human cells and tissues after a compound
Resource: https://ntp.niehs.nih.gov/drugmatrix/

Up-regulated or higher (269):
Ddc, Hbs1l, Rab17, Usp5, Fam98a, Slc48a1, Ivd, Atp1b1, Rps11, Ugt2b15, LOC302085, Sptbn1, Gstm1, Gsta3, Flna, Acaa2, Cpeb4, Itpa, Tnfrsf1a, C13h1orf115, Stau1, Mdh2, Dab2ip, Mrpl28, CES5, Pemt,
Tent4b, Slc17a5, Dram2, Nr1h4, Atp6ap2, Sf3b2, Sc5d, Rps15, Rnf114, Hexa, Adamtsl4, Eef2, Eif5, Acadl, Ube2r2, Ndufb8, Wfdc2, Purb, Adora3, Kmt2b, Tmem134, Mtarc2, Akr7a3, Acadvl, Osbpl9,
Spcs3, Gsta2, Dlc1, Mrps7, Mrps12, Cdc50a, Rfc1, Erlin1, Urod, Gbe1, Rmnd5a, Tmem205, Tcp1, Rbp1, Alad, Pitpnb, Clk4, Mrpl9, Rbbp6, Tmem135, Jade1, Furin, Ppcs, Cul3, Psme1,
Adnp, Rpl39, Gc, Emc3, Timm13, Zfand6, Dis3l, Dpp4, Cyp2f4, Cyp3a23-3a1, Arap1, Sar1b, Insig2, Pex5, Derl1, Serpina10, Plcg1, Rpl23, Diaph1, Ctsf, Sert1, Txn1, Tmpo, Cpn1, Slc39a4,
Arhgap21, Tcea3, Pgcka1, Ugdh, Lhpp, Psmb3, Mat1a, Tubb4b, Ywhag, Cavin3, Tst, Zfp644, Osgin1, Psmb10, Tmed10, Fbxo7, Irak1, Lsm14a, Immt, Rpl12, Cox19, Ephx1, Fcgrt, Decr1, Dpagt1,
Marchf6, Clpx, Tgoln2, Mrpl16, Rbis, Eif4a1, Cnppd1, Cisd1, Psme4, Psmc2, Amfr, Cxcl12, Psmb7, Slc22a18, Yipf1, Gnb1, Popdc2, HSD3B, Prkci, Tmem256, Slco2b1, Pecr, RGD1564906, Atp6v0b, Slc19a2,
Ankrd13c, Map4k3, Trap1, Ubl3, Uba2, Eif2s3, Ndufa5, Rps19, Atg12, Baat, Naxd, Glyatl2, Psma5, Tacr1, Stt3b, Swi5, Gstp1, Adss2, Nap1l4, Cdv3l1, Rnf128, Cd99l2, Rps20, Pmpca, Slc22a1,
Cdipt, Dnajc15, Kgd4, Plbd2, Prps1, Acsm2, Actl6a, Acsl4, Cyp3a18, Baz1b, Ncln, Tbce, Fth1, Serpina3c, Rps6, Dhrs1, Abcb11, Ldhd, Abcb6, Uqcc2, Glod5, Psma6, Trappc6a, Ube2z, Rarres2,
Pah, Haao, Mbd3, Ephx2, Brox, Gstt3, St3gal6, Glul, Plin3, Rab11a, Lrp1, Tmed7, Grhpr, Acaa1b, Wtap, Rpl6, Cox18, Macrod1, Rbbp7, Anpep, Trpm7, Cmbl, Stmn1, Bnip3l, Hrg,
Aadac, UGT1A6, Marf1, Eif2s1, Sae1, Laptm4b, Xylb, Hnrnpm, Psmd4, Nek7, Mbl1, Tent2, Larp4b, Slc22a7, LOC120101643, Wbp2, Col18a1, Tsen34, Cyp2c6, Ap2m1, Ndufb11, Rps10, Sftpc, Reep6, Nsun2,
Carhsp1, Pfdn1, Cops4, Usp3, Ppp2cb, HIAT1, Nlgn2, Aldh3a2, LOC100125365, Entpd4, Nit1, Pmvk, Cpt1a, Ubqln4, Polr2i, Prodh2, Nipsnap1, Comtd1

Down-regulated or lower (331):
Hspe1, Slc25a25, Vkorc1, Rnase4, Rcl1, Rpl10a, Nudt4, Pdia3, Gckr, Dgat2, Chpt1, Aadat, Nnt, Hibadh, Adtrp, Rpsa, Cltc, Cbs, Gamt, Prph, Gdi2, Gjb1, Mxd4, Ttn, Dcxr,
Ppp1r3c, Manf, Apoe, Lias, Txndc12, Hnrnpf, Cdo1, Ctss, Cfi, Sub1, Serpina3m, Rcbtb2, Itih4, Plpp3, Uox, Serp1, Cyp2c11, Gk, Ldhal1, Cp, Adh1c, Gabarap, Agt, Nit2, Pabir1,
Bmp1, Sec22b, Zfp36l1, Fbp1, Plg, Rps5, Rida, Cmpk1, Fbxo9, Acox1, Mrps23, Raly, Hal, Vmp1, Psma1, Hspa5, Atp5po, Plac8, Sparc, Cops9, Rack1, Akr1d1, Hspb8, C4bpa, Col4a1,
Eef1b2, C4bpb, Acsl1, Dstn, Fabp1, Ppa1, Apoa5, Crem, Adipor2, Sdhd, Snw1, Ccdc47, Slc2a2, Pgm1, Ran, Ndufb7, Pck1, Rab5if, Hspa8, Selenop, Sec11c, P4hb, Dhtkd1, Cyp1a2, Os9,
Sult1e1, Golga7, Fabp7, Pgrmc1, Msmo1, Pfkfb1, RGD1565157, Nr1h3, Mrfap1, Secisbp2l, Pon1, Pgk1, Rps3a, Comt, Calm2, Selenof, Snrnp25, Hsd17b6, Rfk, RGD1565889, Acta2, Pxmp2, Rnf5, Uqcrc2, Hsbp1,
Rdh7, Gls2, Clta, Tpt1, Pttg1ip, Shmt2, Lcat, Map2k5, Spp2, Hsd17b10, Cyp2e1, Nt5e, LOC498277, Nupr1, Tmbim6, Gnpnat1, Ang, Tat, Sult1a1, Kmo, Ca3, Mrpl18, Tsc22d1, Adhfe1, Lamp2,
Gnmt, Sqor, Cyp4f6, Hoga1, Pebp1, Egfr, Mrpl27, Adi1, Bkgd, Pbld1, Tmem183a, Pcbp1, Serping1, Pnp, Nipsnap3a, Cyp2c22, Pgam1, Otc, Lyve1, Nedd4l, Tsku, Polg2, Cd302, Cth, Ftcd,
Ahcy, Akr1c14, Apoc1, Herpud1, Actr10, Zfyve21, Ube2b, Atp5f1d, Cox7b, Azgp1, Etfb, Park7, Gck, Ethe1, Acly, Sccpdh, Clec4f, Pdia4, Fyttd1, Cox5a, Snrpel1, Cpq, Pigr, Ibsp, Sec11a,
Pccb, Fads1, Fmo3, Rps17, Ces1c, Pgrmc2, Fetub, Atp5mf, Atp5mc1, Alb, Prdx1, C3, Ppif, Orm1, Nsdhl, Bcas2, Rpl29, Npm1, Dio1, Stac3, RGD1561181, Mgst1, Abat, Fasn, RT1-Da,
Cldn3, Amacr, Suclg1, Tram1, Fh, Cdc42, Ak3, Hikeshi, C18h18orf32, Ndfip1, Slc37a4, Pon2, Sult2a1, Acox2, Oaf, SULT1C1, LOC120102456, Hadh, Ifngr1, Hsd17b12, Slc38a3, Prdx4, Csrp1, Cyb5a, Wbp1l,
Havcr1, Cpb2, Atp5pb, Slc25a3, Itih3, Magt1, Slc38a4, Serpina3n, Echs1, Atp5f1c, Ehhadh, Canx, Dpyd, Igfbp3, Dmgdh, Plrg1, Slc27a2, LOC100910973, Apcs, Sumo3, Atp5mc3, Sypl1, Vdac3, Cd63, Stard10,
Klf15, Ctsc, G6pc1, Crot, Dnajc3, Il1rap, Tmem150a, Atp5f1a, Rnf130, Sds, Sigmar1, Ccl6, Mpc1, Ninj1, Mtch2, Lman1, Prodh1, Tm4sf4, Eci3, Fah, Hao2, Maob, Icam1, Cebpa, Tmed2,
Cideb, Lipc, Ebp, Vtn, Inpp5d, Dpys, Lmbrd1, Micos10, Tfrc, Cycs, Nrep, Ndufv2, Yars1, Sdhb, Ybx1, Hp, Serpind1, Fgb, C1qb, Depp1, Kynu, Atp5mc2, G0s2, Pklr, Smim14,
Ldha, Copb2, Asgr1, Sdcbp, Avpr1a, Slc31a1

Set: Dipyridamole-750 mg/kg in CMC-Rat-Liver-3d
